Organism: Homo sapiens
Source: Enrichr library Kinase Perturbations from GEO
Set type: genes differentially expressed after knockdown, knockout, mutation or overexpression of the named gene
Resource: http://www.ncbi.nlm.nih.gov/geo/

Up-regulated or higher (300):
ALOX5, KRT10, PSRC1, MAP3K2, ZNF813, SWI5, SNAP29, SNN, LCLAT1, BIRC5, SLC26A2, SS18L1, TAF4, NSFL1C, POU4F1, GLE1, MAT2B, PCMT1, USF3, CWF19L2, CD38, SREK1, RIPK1, UBP1, C5orf34,
LAPTM4A, FAF2, BCAP29, MIS18BP1, ZNF304, PLXNA1, ZBTB39, DYNC2LI1, ARNT, MED13L, RUVBL2, HOMER1, GALNT6, CNOT10, FAHD2A, COQ2, KIF14, TBC1D13, RAN, MED28, RAB11FIP1, TAF12, CENPBD1P, UBN2, FANCI,
DDC, INTS12, MARK3, LXN, SECISBP2L, CALCRL, CLGN, SNX20, TMEM41A, ATPAF2, SORL1, ZNF767P, RNF6, STK35, AEBP2, POLD3, RNF111, BIRC3, NUDT6, CCDC77, FMR1, RALGAPA1, C6orf47, KNL1, C18orf54,
ASB8, HMGB3, RTN3, KIAA1958, GADD45A, ZNF473, PIF1, NMNAT1, ATP6V0A2, CERT1, RTF1, CHD9, ERMP1, LRRC72, TCF24, RBM38, FBXO45, ZBTB44, PTPN12, PHLDB2, RGS2, DELE1, ARHGAP5, PRKACB, TRAF5,
UQCC3, TMEM164, OXSM, VPS37C, CASC3, BRCA1, GLMN, BUB1, LETMD1, POC5, ZBTB5, COMMD2, BIRC2, TTC14, CTU2, OGA, DERL1, PRADC1, MTIF2, PTGES3, GPAM, DYNC1LI2, SERTM1, RPL31, RPE,
DESI2, SIDT2, RNF141, DZIP3, KDM3B, TMEM237, SOS1, ICE2, MYEF2, DHRS1, CGGBP1, LDHB, SLC35A5, GPBP1, HDHD2, CIP2A, SKIC8, CEP76, GIGYF2, SOAT1, TTK, RBBP6, SEC11A, TTC8, CAPRIN2,
NUSAP1, GGH, GNPAT, RFC5, DDX59, USP53, CYTH3, BDH1, ADA2, SACS, POC1A, ZFYVE19, PRC1, DEPDC1, EME1, MGME1, SETD6, SPOUT1, UBAP1, CEP135, STAT3, EIF3L, FZD5, RGS1, FANCL,
CIAO1, SCYL2, MYH3, CEP44, TIAM1, HELQ, TMEM87A, MICU2, CFHR2, DEXI, TRIM24, TRIM68, INIP, SEC16A, HERC4, IL10RA, TGM7, RCSD1, FAN1, CTR9, XIST, CDC27, SIK2, CMTM7, ALDH9A1,
GMEB1, RNF41, TGS1, RESF1, SNX19, HMMR, STAT1, BTBD7, GTF3C4, ITGAE, HEXIM1, SIN3A, ZNF337, ENTPD5, KPNA6, METTL23, PPP1R12A, ECI1, CENPL, HIPK3, SIMC1, CDC42SE1, EXT2, POLR2D, PROSER1,
PKNOX1, GOSR1, NABP1, NANOS1, TRIP13, AUNIP, SAT1, CCHCR1, LRR1, HSDL1, NAPB, PPARA, TERF2, GLOD5, TMEM63A, CPAP, ZKSCAN1, MAML1, UBAP2, PAAF1, KCTD2, MELK, CEP68, PEX3, GPSM2,
SMCHD1, CCNG1, WIPF2, MTCH2, MYLIP, TOMM70, YY1, TTC19, MAP2K3, SRPK1, ZWINT, DCLRE1C, FBXL15, RPS19, TP53BP2, PTPRB, SLC36A1, VPS13D, GALNT12, CTNND1, ASPH, LYRM1, THEMIS2, MKNK1, CDC73,
EMB, CDADC1, MRNIP, ARL14EP, YPEL1, JPT2, MRPS25, TOP2A, PGAP2, MRFAP1, EFR3A, AURKA, NUCKS1, SNRNP200, UBE2L3, RAD54B, ACSM3, AGPAT3, MPHOSPH9, RCBTB2, MORF4L1, TAX1BP3, MKI67, ZYG11B, CERK

Down-regulated or lower (300):
PPP1R16B, LHFPL6, HOTAIRM1, NAMPT, MIDEAS, KDM6B, SCML4, TNFAIP8, DBN1, GCSAM, SFN, KMO, ATXN10, GPR160, SNU13, IRF8, BTN3A1, TNFRSF17, NUP88, TRAP1, MRPS30, LINC02603, DNAJC2, JMJD6, FOXN1,
HACL1, RHBDF1, CDH2, LAPTM5, ENOPH1, ZNF471, CYSLTR1, ABLIM1, FOXC1, ZNF692, SEC62, CSF2RB, MCTS1, DPH6, FCRLA, FOLR2, SOX4, POLR1H, BCL2A1, FAABTP, SH3BP5, ARHGEF7, AP3B1, ZNF326, STRBP,
PSMD4, PLEK, LINC00472, PPP3CC, CORO1C, SFMBT2, HSPA9, FBL, TP53RK, CYB561A3, PRPH, ADAMTS19, CNOT9, LEF1, ATP5F1E, GGA2, FOXA1, MTPN, RHBDF2, ANKRD40CL, WDR1, GPN3, ATP5MC1, ORC5, NAGK,
ZNF232, HNRNPA2B1, UBE2J1, P2RY8, CYTH1, HMBOX1, SLCO3A1, TNFRSF10B, JDP2, LCK, ASCL1, AKAP19, PYHIN1, PDLIM3, TNFRSF10A, ARID5B, DLGAP3, HNRNPDL, KLF16, DEPTOR, DEF8, MBD4, ZNF215, CCN4, CCT5,
NFATC2IP, C11orf24, WNT16, MCTP2, MRPL39, IP6K2, SERPINB9, EIF2AK2, PHKA2, PFAS, SNAP47, PRR3, DANCR, CD48, CHD3, POU2F1, TLR10, PNOC, EXOSC5, MAP4, BCAS4, GPT2, BLNK, GMDS, AKAP13,
WWOX, TMEM131L, ERF, NARS1, KCNA4, RC3H2, SRSF7, IGF2R, ACLY, ULK2, ZPR1, GON7, GPCPD1, ATF7IP, GNAL, AGPAT5, FBXL14, GLCCI1, GSDMB, CLUH, GINS3, CRIPAK, FOXP1, FNBP1, KLK2,
LPIN1, AGPAT1, CCM2, ELMO1, MXRA5, CNR1, NFASC, WWC3, PPP2R2D, MYO1E, LGI1, CPEB4, NDUFAF5, PDIA6, CAMK2D, PAWR, ACADM, NAPSB, ABCC1, DNAJC8, ITPA, CREM, PRKCB, INSIG1, C19orf25,
FOXO1, ARHGAP15, MS4A1, ARPC5L, TWNK, DAAM1, EPS15, STRA13, ACOT8, TNPO2, MRPL24, ERMARD, ADSL, AICDA, SSR4, RARRES1, LTA, TMEM192, ITGAL, UTP20, MRPL15, NME4, GSS, MEF2C, LRP12,
SERTAD2, DDX46, SP110, SETBP1, COA4, PNP, SMG9, ALYREF, UBXN8, STK17B, KHDRBS1, IFI16, ARHGEF3, DGKD, NECTIN3, APEX1, FSAF1, SPCS3, SLC33A2, SLC6A9, EGR1, NOL7, TLCD3A, SEL1L3, JADE1,
POU2F2, EIF5, CCDC24, TMEM97, PPP2R5C, PIK3R5, EFTUD2, FAM167A-AS1, BCL11A, DFFB, TLR5, KAT2A, NEK6, AFG2B, PKIG, TRAK1, WDR77, SQLE, ST6GAL1, SLC15A4, NR1D1, RHEX, PCED1B, FOXN3, ADGRV1,
SNX29, BCCIP, EIF2S2, CAMK1D, TCF3, RAB33A, IGF2BP3, LIMA1, FDFT1, STRA6, L3MBTL2, TNF, CDC123, IPO5, AIM2, SCD, TUT7, SEMA4A, INPP4B, TRMT2A, SNX22, ALDH2, SLAMF6, IKZF1, IRAG2,
HDAC9, LAMC1, MMAB, SYNCRIP, UTP3, TBL1XR1, BCAR3, SEPHS2, LY86, ATP8A1, CELF2, ZNF586, SRI, C3P1, BACH2, SLC35A4, MRPS34, NECAB1, PRKD3, NIPA2, LYN, MYO6, E2F7, ADAM19, BLK

Set: SYK_druginhibition_289_GSE43510
Study: GSE43510
